# MCF7 AG-490 10UM 24H

Organism: Homo sapiens
Source: Enrichr library Sciplex Drug Perturbation Signatures 2025
Set type: genes differentially expressed after treatment with a drug or compound
Resource: https://jaspar.elixir.no/

Up-regulated or higher (500):
ABCA12, FAM193A, IQCB1, GNAI2, SPCS1, ZSWIM5, SLC39A11, SECISBP2, AMZ1, UGDH, ZFX, SLC39A8, NEDD9, SGCG, FHIP2A, EXOC2, IREB2, FBXW11, ASCC3, CRIM1, WBP1L, PDLIM5, SENP5, LRMDA, ADCY1,
PPIB, PLEKHA7, NDUFAF2, WASL, PPM1K, RBM47, LRRC8B, TANC2, KMT2C, COL4A6, LURAP1L, PDCD6IP, TMEM117, ABLIM1, EPB41L5, IMMP2L, PSMD11, ERMP1, DCDC2, SBF2, PLCB4, DDX39B, NELFA, LARGE1, OSBPL9,
DLGAP4, PSMB7, SLC38A1, STAU2, NEBL, KLC3, ATG7, UBR1, YY1, LARP4, ATP6V0B, WARS1, REV3L, FBXL18, DOCK1, PGR, PHC3, FAM222B, DOP1B, EPS15, ALCAM, ABCC5, CCDC170, ZFHX3, RGS6,
CLASP2, STOM, CSTPP1, STARD13, UBE2V2, PSMB5, FAM3A, WNK1, WDR37, RAB30, SEC13, XKR6, CACNG4, PKP4, MED12, SMG1, GAN, HEATR5A, BCAS3, WIPI1, CFAP161, DIAPH2, AP1B1, UBL4A, HSPH1,
COG5, IFT122, ROCK1, SLC12A2, KCMF1, BBS4, GDE1, SPPL2A, MBTD1, GCFC2, EXOC6, DRAM1, MLPH, TRIR, WWOX, DHCR24, MAST2, PCDHB16, PLXDC2, TRAM2, NINJ1, RILPL1, LMBR1, KATNA1, CDK19,
SASH1, PHLDB3, ACTR10, SOX4, ABHD12, BAG3, VAC14, ST8SIA4, RERE, SMIM44, EEIG2, APPL2, AOPEP, ELF3, DIP2B, ARHGAP12, HS6ST3, ZFAND3, MED13, CAMK2G, BABAM2, RAB3D, DNAJC2, CCDC146, RALGAPA1,
TOMM6, SRPK2, MPG, S100A10, ALG8, PSME4, AFTPH, GPATCH2, CAPN8, MTUS1, EPHA4, ARFGEF2, TBX2, TPD52L1, DST, LNX1, KMT2E, UGCG, KYNU, HSPA8, UBE2R2, PRELID1, ARID5B, CD2AP, UBE2H,
STK17B, EIF2AK3, PRSS8, TBC1D22A, ATXN2, STAU1, ANAPC11, MREG, GRID1, XRN1, HECTD1, HLA-B, EXOC5, GRAMD1A, MXD1, PSD3, GNGT1, RHBDD3, MAN2A1, SCUBE2, NRCAM, RPL31, IRAK1, AAMP, JAK2,
GPR137C, SEMA3C, CAP1, AFF4, KLHL13, TMEM223, PPCDC, SUMF1, LRP1B, KRT8, AP4E1, CA2, TMC4, LGALS3, ARGLU1, THSD4, TCF7L2, NSD2, ATRX, LYPD6B, GORASP2, CLIP1, ARID2, GAPDH, EVL,
MACF1, RABEP1, KPNA4, CTNNA1, SRGAP1, MGMT, SLC25A39, SREBF2, PDE8A, UBP1, FLII, NR6A1, ARHGAP24, KRT18, ST3GAL1, GNPTG, NCKAP5, AGR2, LATS2, CYFIP2, CAMKMT, MTA3, MALRD1, TEX14, HERC4,
SLC39A6, ASAP2, SPSB1, RAD9A, PRPF38B, NDUFA1, ESR1, MACROD2, MNAT1, COPA, NPLOC4, RELL1, DENND4C, CA12, H2AC6, GNA14, FUT8, SLC35E1, CTR9, TENT2, USP32, DOP1A, CST3, ANKRD50, ZDHHC17,
ARPP19, TMED10, TET2, GRIK5, MGAT4A, ANK3, TYK2, SMIM14, MAPK8IP3, LRRC41, EEIG1, IFITM3, DNAJA1, KRTAP11-1, OXR1, PPP3CA, TMED3, CASK, PRIM2, TBK1, ITPRID2, THRB, ZNF75D, VPS52, PARD3,
GSTCD, ATP2C1, GLCCI1, AKR1C2, SESN1, SCARB1, KDM1A, ERC2, CELF1, FHIT, SPATS2L, SACK1B, KRIT1, RHPN2, PDZD8, CELSR1, BCLAF1, SCAF11, AASDHPPT, MTREX, ACER2, EEF1A2, DNMBP, RSF1, FRYL,
CTCF, FREM2, CDYL, CALCR, ELP4, SIPA1L3, PAWR, FIGN, TAOK1, SPTSSB, SLC4A2, RNASE12, ENO1, ZCCHC17, STC2, NXNL2, MYL12B, PPHLN1, SGMS1, FNBP4, TAF7, ZNF398, TMEM131, UIMC1, AATF,
FER, RPL7, SFXN2, CCT7, PDZRN3, STIL, AHCY, PPP1R13B, INVS, IFI6, ATOSA, ILF3, CCNK, GLS2, TBC1D5, DNASE1, LMAN2, CFAP97D1, STARD10, ZMYM2, TNRC18, NT5C2, FAXDC2, GPATCH2L, HUWE1,
DCPH1, LAMP2, TJP1, ZNF609, GRHL2, DSCAM, DNAJC3, CRYBG1, GFUS, TTC1, AKAP9, GINM1, SEC61A1, PLXNA4, CCSER1, SLC25A17, PLXND1, CTNNA3, WWP1, NCOA2, ITGB5, RABGAP1, DDRGK1, PPM1H, MAPK14,
PIK3R1, PDE7A, MCC, WDR73, USP47, SPAG9, TAOK3, SLC3A2, COA4, CTBP2, MAN1A1, LARP1, LMX1B, NMD3, GPRC5A, PHLPP2, PPP2R5A, PKM, BCL2, NAV1, SEMA5A, UBN2, NUCB2, SCRN1, SLC19A2,
ZC3H4, EXOC6B, PKIB, SMYD3, CLASRP, SYTL4, UBR5, ADGRL1, SELENOO, CUX1, FANK1, MYOF, VAV3, CDV3, LUC7L3, SLC38A2, CTSD, ANKRD13D, BAZ2B, SLC25A2, MSI2, DTNA, NSMCE2, STK38, TOM1L2,
SYNJ2, NOS1AP, NR2F2, IFI27, CNKSR3, TIMP3, ABHD17C, EIF4G3, ZNF254, HSPA4, MBD5, ENPP1, MSH3, RMND1, ZNF516, PACS1, LPCAT3, ATG5, RPRD1B, RBPMS, ZFC3H1, DNAAF9, DNAJB6, TAF3, LRCH1,
BTAF1, MCM3AP, MLLT3, DHCR7, MDGA2, PTPRK, TTLL10, HRNR, KRT19, CAND1, COA1, ERBB4, ARFGEF3, DNAJC13, NRG3, SESTD1, COX5A, SPIRE1, TRIO, LMTK3, PXDN, RPS23, MFSD11, ZXDC, NEDD4L

Down-regulated or lower (500):
EEF2, FRMD4A, NUCKS1, ARHGDIA, CKAP5, ITPR2, ICA1, MICU2, RPL11, DDX17, PIP5K1A, GNAI3, EPCAM, MAGI3, TEX10, TMEM132A, MAU2, RPL29, IGSF3, RPS6, DDX6, PTP4A2, MAPKAPK2, VCL, PRRC2C,
RPL30, ARNT2, RPS7, SCD, ASPM, MAP3K5, SPG7, ANKRD11, PTPRA, IFT74, STAT1, YEATS2, SND1, FKTN, NUMB, CBFA2T3, SCMH1, CARHSP1, SRRM1, TPM4, ZMYND8, LARP4B, KIF14, PARN, SMG5,
NUP62, PIGL, VPS35, TUBB, ZNF638, TUBD1, PTGES2, VPS29, ABR, MYADM, RAD51B, EPRS1, RSL24D1, ANKS1B, HDAC8, NPDC1, PCYT1A, SHANK2, NUDC, CARMIL1, NAA15, SLF2, CD276, SYNRG, HMGN1,
DLG5, LRIF1, AREG, B4GALT1, IQCN, ARID1B, RPS21, CDK5RAP2, PLEKHA6, ACTN1, FZR1, UBR4, DCTN4, TBCD, RPS8, H3-3B, TLK2, RAB11FIP3, TMEM63A, PCLO, DYNC1H1, BRCA1, EIF1, BCAS4, INSR,
TRIM37, NECTIN2, CLDN7, GFRA1, THOC7, VPS72, CDC42BPB, NCAPD2, ARMH3, MECP2, FAF2, STK24, PABPC1, UBE2K, ENTPD5, NUMA1, CANX, CSDE1, CCNI, UBR3, PBX3, RASA2, SULF2, CDK6, PARD6B,
AGAP1, PITPNC1, CELSR2, SMC4, TFF1, WWC1, PFN1, EPN2, LITAF, RPS24, DAAM1, APOLD1, GPC6, TIAM1, IPO9, ITPK1, APPBP2, LY6E, HACD3, EIF4G1, AVL9, SYT1, TRIP12, YWHAZ, TONSL,
MYL6, MED13L, CHD7, LYPLA1, MAP7, RAB31, MYO10, PRKRIP1, CHD6, HP1BP3, PPP1CA, BPTF, SIMC1, RPRD2, EIF4EBP2, SYCP2, IQGAP1, SYNE2, FANCD2, PRRC2B, CD58, BMP7, TMEM65, ZKSCAN1, PMEPA1,
MRPL13, JUP, FLNB, SFPQ, TRRAP, MAP3K1, METTL2A, RPS3, RNF150, SRSF4, PTGES3, ZSWIM6, ERGIC1, BSG, ATAD2, RBM15, MSL2, HIPK2, ITGB4, ANO6, GPHN, TM7SF3, IGF1R, GNAQ, TFDP2,
NHP2, FZD6, COG8, SYAP1, KCNK6, TBC1D16, TUT7, RPL8, GSE1, UBA1, YWHAE, BAZ1A, LONRF2, NCOR1, EZH2, FNDC3B, ATP1A4, PPP2R5C, SEPTIN6, NPNT, LDLR, ANLN, PDS5A, MAZ, ANKIB1,
PA2G4, RPL27, CAPZB, ISG15, MYH9, LARS2, SERF2, KAZN, GATA3, TASOR2, DDB2, NSD3, SLC25A21, RPL35A, INTS2, COLGALT1, ECPAS, RNASE3, DOCK9, CHD4, THOC2, KCNK1, NCKAP1, SEPTIN9, ZNF652,
NUP88, HSP90AA1, PPM1D, UBXN7, PRKDC, EIF2S1, ADNP, KIF11, WDHD1, CENPF, DLG1, TRIM28, RPL7A, LPP, RPS9, HSP90AB1, BMPR2, FOXP1, CHLSN, UBE2D2, SNX1, KAT6B, CTTN, RPL3, SKA2,
DNASE2, NRIP1, BRCA2, VPS13B, TACC1, AKAP13, SH3BGRL, JARID2, BCL9L, DDX42, DHTKD1, TUFM, CLSTN1, HS3ST3A1, UBA3, CLIC4, SUCLG2, SETX, RPL10A, EIPR1, UPF1, APBB2, SIDT1, MAP4K5, ZNFX1,
HIP1, CCND1, TPI1, PKD1, AP1G1, CENPN, GNPDA1, NSMCE1, PRKCSH, SVIL, CALU, SYT12, DDB1, TRNT1, VRK1, ARID4B, RHOBTB3, MGAT5, MDN1, TPM3, BLTP2, MAP3K20, TOPBP1, PAICS, MYT1,
PPM1E, ADIPOR2, TMSB10, PGRMC2, ARHGAP11B, MAGED2, RPS5, ITPKC, TXNIP, HIPK1, GABPB2, TNRC6C, DSTN, SMC3, LGALS3BP, UBE2E1, SSR1, UBE2E2, PNPT1, POLA2, RPS2, ABHD3, BMAL2, SRPK1, RPL13A,
GALC, EIF5, MIS18BP1, PNISR, NFE2L2, CCDC125, TMEM245, TAF2, BTRC, XBP1, RBM4, UBB, NFATC2, AHCTF1, NUSAP1, EIF5AL1, EIF3A, PCDH7, ENSA, ACTG1, NUDT5, KIF4A, CALM1, BRD1, ANP32B,
PTPRG, ITGB1, CMSS1, DARS1, FMN1, HNRNPA1, ATXN7, ANXA4, PCNT, DRC8, HSPA5, ACBD6, TIAL1, CHD8, LAPTM4B, TMEM150C, POLR1A, MYO6, RBM10, HNRNPR, SCD5, SCYL2, GART, TOB1, IP6K1,
GNB2, LPCAT1, NCOA3, INPP4B, SNRPB, NPM1, KIF3B, CTNND2, NUP210, TMEM164, CLASP1, ARSD, MAP4K3, RCOR1, AFG2A, GPR107, RABGAP1L, GPATCH8, UPF2, RNF130, CTNNB1, TBC1D9, SYTL2, RGS3, WDR43,
TOR1AIP2, ARSG, RTN4, DCAF7, SPATA13, NOTCH2, ACSL3, SERPINA2, PRR11, PRKCH, CLINT1, TRERF1, ZBTB35, TMBIM6, SMARCA4, RAB5A, ASAP1, METTL8, NOL11, RPL5, LDLRAD3, PARP9, DCP2, AHNAK, SDK1,
BRIP1, CPEB3, RC3H2, PIEZO1, PPP1R12A, BAZ2A, RRBP1, FANCI, YTHDF2, VGLL4, EHMT1, TPX2, ITGA2, SH3D19, UBAP2, SERINC5, NCAPG2, ACTN4, PLEKHG2, SAPCD2, COX8A, TRIM33, PTRH2, DAG1, UBE2Z,
RPL37, PCNX1, ELF4, CPSF1, ETF1, USP13, CDK13, TRPS1, MASTL, PAFAH1B1, LMTK2, NRBP1, NPAS3, CGN, WEE1, VPS13D, RUNX1, TPT1, PUM1, MGP, ZNF33A, RPL6, TLE1, PPP6R2, ARIH1
